Organism: Homo sapiens
Source: DSigDB
Evidence: expression signature from Connectivity Map microarrays

Down in HL60 cells (9):
- POLR2J2 (RNA polymerase II subunit J2)
- LOC100653061
- HIRA (histone cell cycle regulator)
- GUSBP3 (GUSB pseudogene 3)
- GUSBP9 (GUSB pseudogene 9)
- ATXN7L3B (ataxin 7 like 3B)
- POLR2J3 (RNA polymerase II subunit J3)
- UPK3BL1 (uroplakin 3B like 1)
- POLR2J4 (RNA polymerase II subunit J4 (pseudogene))

Up in HL60 cells (2):
LOC441155, ZC3H11A

Down in MCF7 cells (49):
- METTL16 (methyltransferase 16, RNA N6-adenosine)
- TPM4 (tropomyosin 4)
- TAF9B (TATA-box binding protein associated factor 9b)
- WAC (WW domain containing adaptor with coiled-coil)
- PRP4K (pre-mRNA processing factor kinase PRP4K)
- HELLS (helicase, lymphoid specific)
- API5 (apoptosis inhibitor 5)
- HSPA4 (heat shock protein family A (Hsp70) member 4)
- CFDP1 (chromatin remodeling protein CFDP1)
- TRMT2B (tRNA methyltransferase 2B)
- KLHL27 (kelch like family member 27)
- PICALM (phosphatidylinositol binding clathrin assembly protein)
- SLC25A36 (solute carrier family 25 member 36)
- TWF1 (twinfilin actin binding protein 1)
- SYTL2 (synaptotagmin like 2)
- GINS4 (GINS complex subunit 4)
- TRA2B (transformer 2 beta homolog)
- MCM4 (minichromosome maintenance complex component 4)
- ZNF652 (zinc finger protein 652)
- CLCN3 (Cl-/H+ antiporter 3)
- MAGT1 (magnesium transporter 1)
- XPNPEP3 (X-prolyl aminopeptidase 3)
- EIF5A (eukaryotic translation initiation factor 5A)
- BLTP2 (bridge-like lipid transfer protein family member 2)
- GATC (glutamyl-tRNA amidotransferase subunit C)
- MPHOSPH8 (M-phase phosphoprotein 8)
- RRN3P1 (RRN3 pseudogene 1)
- GNL3L (G protein nucleolar 3 like)
- EDEM3 (ER degradation enhancing alpha-mannosidase like protein 3)
- EIF2S3 (eukaryotic translation initiation factor 2 subunit gamma)
- WDR1 (WD repeat domain 1)
- YWHAE (tyrosine 3-monooxygenase/tryptophan 5-monooxygenase activation protein epsilon)
- WASHC4 (WASH complex subunit 4)
- SRSF6 (serine and arginine rich splicing factor 6)
- PHF3 (PHD finger protein 3)
- XRCC2 (X-ray repair cross complementing 2)
- RAB5A (RAB5A, member RAS oncogene family)
- PIK3R1 (phosphoinositide-3-kinase regulatory subunit 1)
- GNS (glucosamine (N-acetyl)-6-sulfatase)
- N4BP2L2 (NEDD4 binding protein 2 like 2)
- TMPO (thymopoietin)
- DLG1 (discs large MAGUK scaffold protein 1)
- DHX9 (DExH-box helicase 9)
- EXOC5 (exocyst complex component 5)
- GTF2H3 (general transcription factor IIH subunit 3)
- SSR3 (signal sequence receptor subunit 3)
- ENO1 (enolase 1)
- CDV3 (CDV3 homolog)
- GART (phosphoribosylglycinamide formyltransferase, phosphoribosylglycinamide synthetase, phosphoribosylaminoimidazole synthetase)

Up in MCF7 cells (3):
- PIP5K1A (phosphatidylinositol-4-phosphate 5-kinase type 1 alpha)
- AP1S1 (adaptor related protein complex 1 subunit sigma 1)
- NPM3 (nucleophosmin/nucleoplasmin 3)

Up in PC3 cells (1):
APP

Compound: ronidazole
